Genes Down-Regulated In The Astrocytes Of zQ175 KI Mice Vs WT At 2 Month Old GSE124846
Mus musculus, Enrichr library HDSigDB Mouse 2021

Study: GSE124846
Set type: gene signatures collected for Huntington's disease research
Resource: https://www.hdinhd.org/

Genes (23):
Hnrnpd Bcr Jtb Rgs4 Ywhaz Atp2b2 St8sia3 Chd4 Frrs1l Pde10a Rgs22 Htt Prkcb Rgs7bp Penk Slk Clip4 Msmo1 Ppp2r2a Adora2a Insig1 Zhx1 Slmap
